(-)-catechin-1101
Homo sapiens, Enrichr library Old CMAP

Set type: genes differentially expressed after treatment with a drug or compound
Resource: http://www.broadinstitute.org/cmap/

Up-regulated or higher (100):
- IP6K1 (inositol hexakisphosphate kinase 1)
- MTFR1 (mitochondrial fission regulator 1)
- SMUG1 (single-strand-selective monofunctional uracil-DNA glycosylase 1)
- JUND (JunD proto-oncogene, AP-1 transcription factor subunit)
- SLC25A12 (solute carrier family 25 member 12)
- MYO19 (myosin XIX)
- AKR1C1 (aldo-keto reductase family 1 member C1)
- ZNF165 (zinc finger protein 165)
- ORAI2 (ORAI calcium release-activated calcium modulator 2)
- TAF5L (TATA-box binding protein associated factor 5 like)
- MRPS34 (mitochondrial ribosomal protein S34)
- TESK2 (testis associated actin remodelling kinase 2)
- FOXC1 (forkhead box C1)
- KLHL20 (kelch like family member 20)
- CDC73 (cell division cycle 73)
- IKZF5 (IKAROS family zinc finger 5)
- APOOL (apolipoprotein O like)
- MKNK1 (MAPK interacting serine/threonine kinase 1)
- MED16 (mediator complex subunit 16)
- HMGXB3 (HMG-box containing 3)
- MED1 (mediator complex subunit 1)
- CDKN2C (cyclin dependent kinase inhibitor 2C)
- ICA1 (islet cell autoantigen 1)
- PRKACB (protein kinase cAMP-activated catalytic subunit beta)
- PLEC (plectin)
- ZNF180 (zinc finger protein 180)
- ARHGAP5 (Rho GTPase activating protein 5)
- DCAF15 (DDB1 and CUL4 associated factor 15)
- SENP6 (SUMO specific peptidase 6)
- ETFDH (electron transfer flavoprotein dehydrogenase)
- NF1 (neurofibromin 1)
- RRP8 (ribosomal RNA processing 8)
- PPP2R1B (protein phosphatase 2 scaffold subunit Abeta)
- ZNF266 (zinc finger protein 266)
- BTG3 (BTG anti-proliferation factor 3)
- TWF1 (twinfilin actin binding protein 1)
- PSEN2 (presenilin 2)
- LDAH (lipid droplet associated hydrolase)
- DLEU2 (deleted in lymphocytic leukemia 2)
- CDYL (chromodomain Y like)
- NFATC3 (nuclear factor of activated T cells 3)
- MMUT (methylmalonyl-CoA mutase)
- CYP1B1 (cytochrome P450 family 1 subfamily B member 1)
- PGK1 (phosphoglycerate kinase 1)
- DAPP1 (dual adaptor of phosphotyrosine and 3-phosphoinositides 1)
- NCAM2 (neural cell adhesion molecule 2)
- APP (amyloid beta precursor protein)
- TMEM131L (transmembrane 131 like)
- DND1 (DND microRNA-mediated repression inhibitor 1)
- SVIL (supervillin)
- FBXW12 (F-box and WD repeat domain containing 12)
- SORD (sorbitol dehydrogenase)
- ARNT (aryl hydrocarbon receptor nuclear translocator)
- PEX1 (peroxisomal biogenesis factor 1)
- CCHCR1 (coiled-coil alpha-helical rod protein 1)
- PEX26 (peroxisomal biogenesis factor 26)
- LOC222070
- CYP1A1 (cytochrome P450 family 1 subfamily A member 1)
- FAM174B (family with sequence similarity 174 member B)
- JRK (Jrk helix-turn-helix protein)
- KAT5 (lysine acetyltransferase 5)
- SLCO4A1 (solute carrier organic anion transporter family member 4A1)
- ZBTB35 (zinc finger and BTB domain containing 35)
- PDCL (phosducin like)
- DTNA (dystrobrevin alpha)
- CLDN9 (claudin 9)
- ZBTB3 (zinc finger and BTB domain containing 3)
- RPL15 (ribosomal protein L15)
- PARD6B (par-6 family cell polarity regulator beta)
- SMG1 (SMG1 nonsense mediated mRNA decay associated PI3K related kinase)
- ATM (ATM serine/threonine kinase)
- RAB11FIP2 (RAB11 family interacting protein 2)
- PIP5K1A (phosphatidylinositol-4-phosphate 5-kinase type 1 alpha)
- MB (myoglobin)
- COQ8A (coenzyme Q8A)
- DCUN1D4 (defective in cullin neddylation 1 domain containing 4)
- JPT2 (Jupiter microtubule associated homolog 2)
- EIF5 (eukaryotic translation initiation factor 5)
- FCHSD2 (FCH and double SH3 domains 2)
- ZSCAN32 (zinc finger and SCAN domain containing 32)
- IMPACT (impact RWD domain protein)
- PPP1R12A (protein phosphatase 1 regulatory subunit 12A)
- TMCO6 (transmembrane and coiled-coil domains 6)
- RNGTT (RNA guanylyltransferase and 5'-phosphatase)
- PTK2 (protein tyrosine kinase 2)
- LRRC41 (leucine rich repeat containing 41)
- CD44 (CD44 molecule (IN blood group))
- ZBTB40 (zinc finger and BTB domain containing 40)
- CLCN2 (chloride voltage-gated channel 2)
- PRKACA (protein kinase cAMP-activated catalytic subunit alpha)
- TMEM268 (transmembrane protein 268)
- SMC5 (structural maintenance of chromosomes 5)
- SNX15 (sorting nexin 15)
- CES2 (carboxylesterase 2)
- AURKA (aurora kinase A)
- MTARC1 (mitochondrial amidoxime reducing component 1)
- UBE2L6 (ubiquitin conjugating enzyme E2 L6)
- IREB2 (iron responsive element binding protein 2)
- SMPDL3A (sphingomyelin phosphodiesterase acid like 3A)
- SKIC8 (SKI8 subunit of superkiller complex)

Down-regulated or lower (100):
ABCA5 ABCB7 ACIN1 AKT1 AMDHD2 ANAPC2 ANO10 ATAD3A ATG7 BBOF1 CARS2 CCDC15 CCDC28A CDKN2AIP CHST12 COPS7A CPAP DDX31 DPF2 DVL1 EDC3 EDC4 FAM193B FAM222B FAM86C1P
GALE GBF1 GCA GCC2 GLB1L2 GMPPA GTPBP2 GUSBP3 HOOK1 KIAA0232 KIF3C KLC2 KMT5A LIN37 LIPT1 LPGAT1 MAN2B2 MAP3K3 MAP6D1 MAVS MOCS3 MPG MT1HL1 MTMR11 NBEA
NMU NR2C2 NT5C OGDH OXR1 PELP1 PGM1 PHLDA3 PIGT PKN1 POLR3F POTEKP PP14571 PPP1R13B PPP1R3C PTPN6 QTRT1 RASSF1 ROBO1 ROGDI RPS6KA1 RWDD2A S100P SEC22A SF3A3
SKIC2 SMG9 SUSD6 TACC3 TBC1D12 TGFBI TGFBRAP1 THOP1 TMA16 TRIM45 TRMT13 TRMT1L TRNAU1AP TSEN2 VPS11 YBX2 YJU2B ZMAT5 ZNF124 ZNF140 ZNF322P1 ZNF629 ZNF7 ZNF721 ZYX
